Organism: Homo sapiens
Source: Enrichr library Proteomics Drug Atlas 2023
Set type: proteins whose abundance changes after treatment with a compound
Resource: https://www.nature.com/articles/s41587-022-01539-0

Up-regulated or higher (149):
- ABHD11 (abhydrolase domain containing 11)
- ACD (ACD shelterin complex subunit and telomerase recruitment factor)
- ACTBL2 (actin beta like 2)
- ADCY9 (adenylate cyclase 9)
- ADGRF1 (adhesion G protein-coupled receptor F1)
- AMMECR1L (AMMECR1 like)
- ANAPC16 (anaphase promoting complex subunit 16)
- ANAPC2 (anaphase promoting complex subunit 2)
- APOB (apolipoprotein B)
- APPL2 (adaptor protein, phosphotyrosine interacting with PH domain and leucine zipper 2)
- ATF6B (activating transcription factor 6 beta)
- ATP23 (ATP23 metallopeptidase and ATP synthase assembly factor homolog)
- ATXN7 (ataxin 7)
- AZGP1 (alpha-2-glycoprotein 1, zinc-binding)
- B2M (beta-2-microglobulin)
- BBS9 (Bardet-Biedl syndrome 9)
- BDH2 (3-hydroxybutyrate dehydrogenase 2)
- BNIP2 (BCL2 interacting protein 2)
- CACNA2D2 (calcium voltage-gated channel auxiliary subunit alpha2delta 2)
- CBX7 (chromobox 7)
- CCDC15 (coiled-coil domain containing 15)
- CCDC167 (coiled-coil domain containing 167)
- CCDC170 (coiled-coil domain containing 170)
- CD63 (CD63 molecule)
- CDC25B (cell division cycle 25B)
- CDC26 (cell division cycle 26)
- CELSR3 (cadherin EGF LAG seven-pass G-type receptor 3)
- CENPN (centromere protein N)
- CEP295 (centrosomal protein 295)
- CHTF8 (chromosome transmission fidelity factor 8)
- CKS2 (CDC28 protein kinase regulatory subunit 2)
- CLSTN3 (calsyntenin 3)
- COL11A1 (collagen type XI alpha 1 chain)
- CRIM1 (cysteine rich transmembrane BMP regulator 1)
- CSNK1G3 (casein kinase 1 gamma 3)
- CTHRC1 (collagen triple helix repeat containing 1)
- CYP1A1 (cytochrome P450 family 1 subfamily A member 1)
- DDAH2 (DDAH family member 2, ADMA-independent)
- DGCR2 (DiGeorge syndrome critical region gene 2)
- DHFR (dihydrofolate reductase)
- DHRSX (dehydrogenase/reductase X-linked)
- EDEM3 (ER degradation enhancing alpha-mannosidase like protein 3)
- F2RL1 (F2R like trypsin receptor 1)
- FAM171B (family with sequence similarity 171 member B)
- FAM20C (FAM20C golgi associated secretory pathway kinase)
- FEM1C (fem-1 homolog C)
- GINS3 (GINS complex subunit 3)
- GINS4 (GINS complex subunit 4)
- GPBP1L1 (GC-rich promoter binding protein 1 like 1)
- GRAMD2B (GRAM domain containing 2B)
- H2AZ1 (H2A.Z variant histone 1)
- H3-3A (H3.3 histone A)
- HACD1 (3-hydroxyacyl-CoA dehydratase 1)
- HAS3 (hyaluronan synthase 3)
- HGH1 (HGH1 cochaperone)
- HIVEP1 (HIVEP zinc finger 1)
- HMGB1 (high mobility group box 1)
- IKZF5 (IKAROS family zinc finger 5)
- IL6ST (interleukin 6 cytokine family signal transducer)
- INPP5J (inositol polyphosphate-5-phosphatase J)
- ISCA2 (iron-sulfur cluster assembly 2)
- ITGA6 (integrin subunit alpha 6)
- KLHL15 (kelch like family member 15)
- KMT2B (lysine methyltransferase 2B)
- LMCD1 (LIM and cysteine rich domains 1)
- LOC400499
- LTBP1 (latent transforming growth factor beta binding protein 1)
- LTBP3 (latent transforming growth factor beta binding protein 3)
- LYPD3 (LY6/PLAUR domain containing 3)
- LZTS1 (leucine zipper tumor suppressor 1)
- MAP3K5 (mitogen-activated protein kinase kinase kinase 5)
- MBOAT2 (membrane bound glycerophospholipid O-acyltransferase 2)
- METTL25 (methyltransferase like 25)
- METTL6 (methyltransferase 6, tRNA N3-cytidine)
- MEX3A (mex-3 RNA binding family member A)
- MID1IP1 (MID1 interacting protein 1)
- MLPH (melanophilin)
- MREG (melanoregulin)
- MSX2 (msh homeobox 2)
- MYH4 (myosin heavy chain 4)
- MYT1 (myelin transcription factor 1)
- NBR1 (NBR1 autophagy cargo receptor)
- NCOA4 (nuclear receptor coactivator 4)
- NDE1 (nudE neurodevelopment protein 1)
- NECTIN3 (nectin cell adhesion molecule 3)
- NEK2 (NIMA related kinase 2)
- NEK4 (NIMA related kinase 4)
- PAK5 (p21 (RAC1) activated kinase 5)
- PER2 (period circadian regulator 2)
- PIP (prolactin induced protein)
- PITX1 (paired like homeodomain 1)
- PLEKHJ1 (pleckstrin homology domain containing J1)
- PMM1 (phosphomannomutase 1)
- POLG (DNA polymerase gamma, catalytic subunit)
- POLK (DNA polymerase kappa)
- POP7 (POP7 ribonuclease P/MRP subunit)
- PPP1R15B (protein phosphatase 1 regulatory subunit 15B)
- PPP2CA (protein phosphatase 2 catalytic subunit alpha)
- PRDM16 (PR/SET domain 16)
- PROS1 (protein S)
- PSMB10 (proteasome 20S subunit beta 10)
- PTCD2 (pentatricopeptide repeat domain 2)
- PTPN9 (protein tyrosine phosphatase non-receptor type 9)
- RASAL1 (RAS protein activator like 1)
- RBPJL (recombination signal binding protein for immunoglobulin kappa J region like)
- RPE (ribulose-5-phosphate-3-epimerase)
- RPL36A (ribosomal protein L36a)
- RPS27A (ribosomal protein S27a)
- SASH1 (SAM and SH3 domain containing 1)
- SCD (stearoyl-CoA desaturase)
- SEC14L1 (SEC14 like lipid binding 1)
- SEMA6B (semaphorin 6B)
- SEMG1 (semenogelin 1)
- SEMG2 (semenogelin 2)
- SERPINC1 (serpin family C member 1)
- SHC4 (SHC adaptor protein 4)
- SIMC1 (SUMO interacting motifs containing 1)
- SLC2A13 (solute carrier family 2 member 13)
- SLC6A17 (solute carrier family 6 member 17)
- SLX4 (SLX4 structure-specific endonuclease subunit)
- SNCA (synuclein alpha)
- SPATA13 (spermatogenesis associated 13)
- SPTB (spectrin beta, erythrocytic)
- SRPX (sushi repeat containing protein X-linked)
- SS18L1 (SS18L1 subunit of BAF chromatin remodeling complex)
- STEAP2 (STEAP2 metalloreductase)
- SUPT7L (SPT7 like, STAGA complex subunit gamma)
- TFPI (tissue factor pathway inhibitor)
- THAP9 (THAP domain containing 9)
- TIMM8B (translocase of inner mitochondrial membrane 8 homolog B)
- TMC7 (transmembrane channel like 7)
- TMEM128 (transmembrane protein 128)
- TMEM263 (transmembrane protein 263)
- TMEM40 (transmembrane protein 40)
- TRIM2 (tripartite motif containing 2)
- TSC22D2 (TSC22 domain family member 2)
- TSPAN3 (tetraspanin 3)
- TSPYL2 (TSPY like 2)
- TUB (TUB bipartite transcription factor)
- UBR7 (ubiquitin protein ligase E3 component n-recognin 7)
- WDR90 (WD repeat domain 90)
- XTBD1 (XRN2 binding domain containing 1)
- ZFAND2A (zinc finger AN1-type containing 2A)
- ZKSCAN4 (zinc finger with KRAB and SCAN domains 4)
- ZMYM6 (zinc finger MYM-type containing 6)
- ZNF449 (zinc finger protein 449)
- ZNF611 (zinc finger protein 611)
- ZNF711 (ZFX family zinc finger ZNF711)
- ZNRF2 (zinc and ring finger 2)

Down-regulated or lower (149):
- METAP1D (methionyl aminopeptidase type 1D, mitochondrial)
- ADAMTS7 (ADAM metallopeptidase with thrombospondin type 1 motif 7)
- ABCA7 (ATP binding cassette subfamily A member 7)
- CUX1 (cut like homeobox 1)
- KIAA1210 (KIAA1210)
- GPCPD1 (glycerophosphocholine phosphodiesterase 1)
- KNDC1 (kinase non-catalytic C-lobe domain containing 1)
- DERPC (DERPC proline and glycine rich nuclear protein)
- FUNDC1 (FUN14 domain containing 1)
- FAM199X (family with sequence similarity 199, X-linked)
- PIGL (phosphatidylinositol glycan anchor biosynthesis class L)
- CBLC (Cbl proto-oncogene C)
- PPT1 (palmitoyl-protein thioesterase 1)
- RNF130 (ring finger protein 130)
- HECW1 (HECT, C2 and WW domain containing E3 ubiquitin protein ligase 1)
- SP140L (SP140 like nuclear body protein)
- CMC1 (C-X9-C motif containing 1)
- SERINC5 (serine incorporator 5)
- TAB3 (TGF-beta activated kinase 1 (MAP3K7) binding protein 3)
- TMEM115 (transmembrane protein 115)
- ZNF142 (zinc finger protein 142)
- ZBTB20 (zinc finger and BTB domain containing 20)
- MTRF1L (mitochondrial translation release factor 1 like)
- TMEM67 (transmembrane protein 67)
- HBA1 (hemoglobin subunit alpha 1)
- SNX29 (sorting nexin 29)
- PLA2G12A (phospholipase A2 group XIIA)
- MAST3 (microtubule associated serine/threonine kinase 3)
- FGFR4 (fibroblast growth factor receptor 4)
- MRPL32 (mitochondrial ribosomal protein L32)
- BAK1 (BCL2 antagonist/killer 1)
- SH2B1 (SH2B adaptor protein 1)
- VMP1 (vacuole membrane protein 1)
- NPHP1 (nephrocystin 1)
- AHR (aryl hydrocarbon receptor)
- PLXNA1 (plexin A1)
- MAPKAP1 (MAPK associated protein 1)
- FOXO1 (forkhead box O1)
- ASAH1 (N-acylsphingosine amidohydrolase 1)
- TIMP3 (TIMP metallopeptidase inhibitor 3)
- ADCK5 (aarF domain containing kinase 5)
- PXN (paxillin)
- CCDC150 (coiled-coil domain containing 150)
- MBTD1 (mbt domain containing 1)
- ZBED8L (ZBED8 like)
- TXNRD3 (thioredoxin reductase 3)
- UHMK1 (U2AF homology motif kinase 1)
- CERS4 (ceramide synthase 4)
- ABHD3 (abhydrolase domain containing 3, phospholipase)
- ADSS1 (adenylosuccinate synthase 1)
- SRC (SRC proto-oncogene, non-receptor tyrosine kinase)
- LAPTM4A (lysosomal protein transmembrane 4 alpha)
- BAIAP2 (BAR/IMD domain containing adaptor protein 2)
- WASHC3 (WASH complex subunit 3)
- RNASET2 (ribonuclease T2)
- HM13 (histocompatibility minor 13)
- STX6 (syntaxin 6)
- LPIN3 (lipin 3)
- ZRSR2 (zinc finger CCCH-type, RNA binding motif and serine/arginine rich 2)
- RHBDD2 (rhomboid domain containing 2)
- TMEM41B (transmembrane protein 41B)
- HINFP (histone H4 transcription factor)
- PEMT (phosphatidylethanolamine N-methyltransferase)
- FAM3A (FAM3 metabolism regulating signaling molecule A)
- DENND6A (DENN domain containing 6A)
- NAAA (N-acylethanolamine acid amidase)
- ZNF566 (zinc finger protein 566)
- PSMG2 (proteasome assembly chaperone 2)
- TRAF3IP2 (TRAF3 interacting protein 2)
- PSAP (prosaposin)
- ZNF483 (zinc finger protein 483)
- TCOF1 (treacle ribosome biogenesis factor 1)
- SOWAHC (sosondowah ankyrin repeat domain family member C)
- PRKAG1 (protein kinase AMP-activated non-catalytic subunit gamma 1)
- EPB41L5 (erythrocyte membrane protein band 4.1 like 5)
- GCLM (glutamate-cysteine ligase modifier subunit)
- ADAM22 (ADAM metallopeptidase domain 22)
- CNTNAP3 (contactin associated protein family member 3)
- GALNT4 (polypeptide N-acetylgalactosaminyltransferase 4)
- ZNF335 (zinc finger protein 335)
- USP45 (ubiquitin specific peptidase 45)
- N4BP2L2 (NEDD4 binding protein 2 like 2)
- JAGN1 (jagunal vesicle mediated transporter 1)
- MON1A (MON1 vesicular trafficking associated A)
- LACC1 (laccase domain multifunctional purine nucleosidase 1)
- ARHGEF6 (Rac/Cdc42 guanine nucleotide exchange factor 6)
- ZNF624 (zinc finger protein 624)
- POTEE (POTE ankyrin domain family member E)
- COL14A1 (collagen type XIV alpha 1 chain)
- ADAP1 (ArfGAP with dual PH domains 1)
- CLK1 (CDC like kinase 1)
- NMNAT3 (nicotinamide nucleotide adenylyltransferase 3)
- LYST (lysosomal trafficking regulator)
- CDK18 (cyclin dependent kinase 18)
- LINGO1 (leucine rich repeat and Ig domain containing 1)
- TWF1 (twinfilin actin binding protein 1)
- TMEM161B (transmembrane protein 161B)
- BTRC (beta-transducin repeat containing E3 ubiquitin protein ligase)
- UQCC2 (ubiquinol-cytochrome c reductase complex assembly factor 2)
- MAP4K4 (mitogen-activated protein kinase kinase kinase kinase 4)
- CALD1 (caldesmon 1)
- CGRRF1 (cell growth regulator with ring finger domain 1)
- ZFAT (zinc finger and AT-hook domain containing)
- MSRB2 (methionine sulfoxide reductase B2)
- MBP (myelin basic protein)
- CRBN (cereblon)
- MYBPC1 (myosin binding protein C1)
- AEN (apoptosis enhancing nuclease)
- ZBTB3 (zinc finger and BTB domain containing 3)
- SESN1 (sestrin 1)
- ZNF490 (zinc finger protein 490)
- DPYSL2 (dihydropyrimidinase like 2)
- RARG (retinoic acid receptor gamma)
- SYNPO (synaptopodin)
- RNF139 (ring finger protein 139)
- PRR5 (proline rich 5)
- TMEM168 (transmembrane protein 168)
- TMC4 (transmembrane channel like 4)
- MARS2 (methionyl-tRNA synthetase 2, mitochondrial)
- CASP4 (caspase 4)
- GEMIN7 (gem nuclear organelle associated protein 7)
- ANK2 (ankyrin 2)
- LRP6 (LDL receptor related protein 6)
- CREBZF (CREB/ATF bZIP transcription factor)
- TMEM186 (transmembrane protein 186)
- POLH (DNA polymerase eta)
- MAP2 (microtubule associated protein 2)
- SYK (spleen associated tyrosine kinase)
- PAQR4 (progestin and adipoQ receptor family member 4)
- OGFRL1 (opioid growth factor receptor like 1)
- DBNL (drebrin like)
- H6PD (hexose-6-phosphate dehydrogenase/glucose 1-dehydrogenase)
- TOP1MT (DNA topoisomerase I mitochondrial)
- PLK2 (polo like kinase 2)
- SULF2 (sulfatase 2)
- TMOD2 (tropomodulin 2)
- NFE2L2 (NFE2 like bZIP transcription factor 2)
- ZMIZ2 (zinc finger MIZ-type containing 2)
- EPB41L1 (erythrocyte membrane protein band 4.1 like 1)
- FAM219A (family with sequence similarity 219 member A)
- SRD5A3 (steroid 5 alpha-reductase 3)
- ZNF557 (zinc finger protein 557)
- UBXN2A (UBX domain protein 2A)
- NFKBIL1 (NFKB inhibitor like 1)
- KAT14 (lysine acetyltransferase 14)
- LAMA5 (laminin subunit alpha 5)
- ZFHX3 (zinc finger homeobox 3)
- SCD5 (stearoyl-CoA desaturase 5)
- FAM171A1 (family with sequence similarity 171 member A1)

Gene list: WAY 316606
